# BRD-K33272502_DG-041_MCF7_24.0_h_40.0_um

Organism: Homo sapiens
Source: Harmonizome dataset LINCS L1000 CMAP Signatures of Differentially Expressed Genes for Small Molecules
Set type: small molecule perturbation
Association: gene-small molecule associations by differential expression of gene following small molecule perturbation
Measurement: gene expression by L1000 assay

Increased expression (159):
1060P11.3 AARS1 AHR AMIGO2 AMOTL2 ANXA1 ANXA3 ARHGEF2 ASNS ATF3 ATF4 ATF6 BAZ2B BTG1 CADM1 CARS1 CBS CCNB1IP1 CCND2 CCNG2 CCNI CD163 CD44 CD55 CDKN1A
CEBPG CELF2 CHAC1 CLDN3 CREB3L2 CTSL CXCL9 DDIT3 DDIT4 DHRS7 DUSP1 DUSP4 DUSP5 EIF1 EIF4EBP1 EMX2 EPRS1 FOXO3 FYN GADD45A GALNT7 GARS1 GATAD1 GFPT1 GRB10
GTF2IRD1 HES1 HMOX1 HSPA6 IARS1 ICAM1 ID1 IDO1 IER5 IFRD1 IMPDH2 JUN KCMF1 KDM7A KLF4 KLF6 KRT7 KRT81 LAMP3 LARP6 LCN2 MAN2A1 MARS1 MICAL1 MMP7
MXI1 MYC NAV2 NCAM1 NEAT1 NEBL NFKBIA NIBAN1 NOP53 NRCAM NT5E NUPR1 OGT PCK2 PDLIM1 PDLIM5 PHGDH PMAIP1 PPP1R15A PRSS8 PSAT1 PTP4A1 PTPN12 RAB38 RAI14
RAP1GAP RCN1 RND3 RPS6KA2 RSL1D1 SARS1 SAT1 SEL1L3 SETD5 SH3YL1 SHMT2 SIK1 SLC25A6 SLC38A1 SLC39A8 SLC3A2 SLC7A1 SLC7A11 SLC7A5 SNHG32 SOX4 SPART SQSTM1 SRI ST3GAL5
STC2 TARS1 TES TGFA TIPARP TKT TNFRSF21 TPP1 TRD TRDV3 TRIB1 TRIB3 TRIM16 TRIM2 TSC22D3 TSKU TSPAN12 TTC17 TXNRD1 UPP1 USP3 VEGFA VPS28 WARS1 WDR45
WSB1 XPOT YARS1 ZBED2 ZFAND5 ZFP36 ZMAT3 ZNF146 ZNF91

Decreased expression (154):
ABCD3, ACAT2, ACOT7, ADD3, ADI1, AKT1, AP2S1, ASF1B, ATAD2, ATP6V0E1, AURKB, B3GNT1, BAG3, BIRC5, BRCA1, C7, CA12, CALM1, CCNA2, CCND3, CCNE2, CCNF, CDC25A, CDC42, CDC45,
CDC6, CDCA8, CDK1, CDK2, CENPM, CENPN, CETN2, CMC2, CRYZ, CYBA, DBI, DCN, DCTPP1, DCXR, DHCR24, DHFR, DHRS2, DLGAP5, DNAJC9, DSCC1, DTL, DUT, EBP, ECHS1, EMP2,
ESPL1, EXO1, FABP5, FAM111A, FANCI, FASN, FBXO9, FEN1, GHR, GINS1, GINS2, GINS3, GSTM3, GTSE1, H2AX, HELLS, HOXC10, HOXC6, ICMT, IDI1, IFT25, KIF11, LIG1, LMNB1, MAD2L1,
MCM10, MCM2, MCM3, MCM4, MCM5, MCM6, MCM7, MELK, MICB, MKI67, MSH6, MUC1, MYBL2, MYCBP, NCAPD3, NCAPH, NHERF1, NR2F2, NUSAP1, OIP5, ORC6, PCLAF, PCNA, PEX11A, PHB1,
PIN1, PKM, PMPCA, PNP, POLA2, POP4, PPIF, PPIH, PPP1CA, PSMC3, RAD51, RAD54B, RFC5, RNASEH2A, RPA3, RRM1, RRM2, S100A7, SCD, SFPQ, SHCBP1, SIVA1, SKP1, SKP2, SLC25A14,
SMC2, SNRNP25, SNRPA1, SNRPB, SNRPD1, SPAG5, SPC25, SRSF1, SRSF2, STMN1, STRA13, SUV39H1, SYNM, TFAP2B, TFDP1, TK1, TMEM14A, TMPO, TMX4, TOB1, TRIP13, TUBB, TUBB3, TUBB4B, TYMS,
UBE2N, UBR7, VRK1, ZWINT
